GEFITINIB
Homo sapiens, PTMsigDB

Category: sites that change under a treatment, curated by PhosphoSitePlus

Proteins with sites that go down (14):
- AKT1 (AKT serine/threonine kinase 1): S473 down; T308 down; PMID 14633703, 16357520, 16843264, 15781651, 15897464, 22322096 and 2 more
- AKT1S1 (AKT1 substrate 1): T246 down; PMID 20736484, 22322096
- BAD (BCL2 associated agonist of cell death): S75 down; PMID 15781651, 20736484, 22322096
- EGFR (epidermal growth factor receptor): Y1016 down; Y1069 down; Y1092 down; Y1110 down; Y1172 down; Y1197 down; Y869 down; PMID 18451158, 25573954, 15950906, 20736484, 15329413, 16843263 and 8 more
- EPHA2 (EPH receptor A2): S897 down; PMID 20736484, 26158630
- ERBB2 (erb-b2 receptor tyrosine kinase 2): Y1248 down; PMID 14633703, 16843263
- GSK3A (glycogen synthase kinase 3 alpha): S21 down; PMID 14633703, 20736484, 22322096
- GSK3B (glycogen synthase kinase 3 beta): S9 down; PMID 14633703, 20736484
- MTOR (mechanistic target of rapamycin kinase): S2448 down; PMID 20736484, 22322096
- PAG1 (phosphoprotein membrane anchor with glycosphingolipid microdomains 1): Y387 down; PMID 20736484, 22115753
- PLCG1 (phospholipase C gamma 1): Y783 down; PMID 25573954, 20736484
- PTPN11 (protein tyrosine phosphatase non-receptor type 11): Y584 down; PMID 20736484, 22115753
- RPS6 (ribosomal protein S6): S235 down; S236 down; S240 down; S244 down; S247 down; T241 down; PMID 20736484, 22322096, 24501773, 22115753
- STAT5A (signal transducer and activator of transcription 5A): Y694 down; PMID 25573954, 20736484, 22322096
